Organism: Homo sapiens
Source: Harmonizome dataset LINCS L1000 CMAP Signatures of Differentially Expressed Genes for Small Molecules
Set type: small molecule perturbation
Association: gene-small molecule associations by differential expression of gene following small molecule perturbation
Measurement: gene expression by L1000 assay

Increased expression (41):
SLC7A11, BHLHE41, SLC30A1, INHBA, 1060P11.3, CLEC7A, YBX3, EGR3, IGF1, MTHFD2, KCNMA1, LIF, NR4A2, TRBC1, FAS, ASNS, CEBPG, VEGFA, SERPINE1, TIGAR, PDLIM3, ABLIM1, ABCC3, IER3, CDKN1A,
CD55, BTG2, DDIT4, HOXA5, DDB2, HBEGF, PLAT, BCAT1, DNAJB9, CD9, ARHGEF2, PMAIP1, UPP1, CCND2, HMOX1, GATA3

Decreased expression (51):
DIO1 CYTL1 PRC1 ADIRF CCNA2 H1-2 MAGEA6 FAM111A F13A1 CDK1 CDKN3 TOP2A HMGB2 DCK DLGAP5 GPX3 TSPAN8 ANGPT1 AURKB KIF18B RPA1 BIRC5 H2AX ADD3 HOXB7
SORBS3 TPX2 SORD ERBB2 ATP6V0E2 HSP90AA1 PLK1 CENPA CDC25B HHEX NYNRIN UBE2C RHOBTB3 AURKA KIF20A GATM LAPTM4B MAGEA3 DHRS2 SKP2 KRT19 CCNF CDC20 KIF2C DKK1
RRM2

Set: BRD-K28907958_-666_HEPG2_6.0_h_11.1_um
